# CPC016 SKB 24H-kn-93-10.0

Organism: Homo sapiens
Source: Enrichr library LINCS L1000 Chem Pert
Set type: genes differentially expressed after treatment with a drug or compound
Resource: https://clue.io/

Up-regulated or higher (40):
CRISP3 CYP1A2 FZD7 CBLL1 SPP1 GHR MSH6 HTR3A DLX5 CLPX GMNN DLGAP4 HK2 COL1A1 KRT31 ART3 CRISP1 CLTA CDK2 CIZ1 CBFA2T2 DNAJC9 NAXD AAGAB ARHGAP28
CHRND CRK CLCN7 RPL39L CA12 EP400 NQO2 HTR5A ABCE1 NUBP2 DLGAP1 CCDC30 CPOX CAD NOTCH1

Down-regulated or lower (32):
DNAJC4 ARRB2 GTF2E2 MYL9 CTNNAL1 GNG11 AGPAT1 ARHGAP35 ZNF638 ATP8B4 EN1 DPF2 GLP2R FAM149B1 CIB2 JPT2 DHRS2 MAPKBP1 DNAH17 EIF4A1 FUBP1 HNRNPH2 C6orf62 DOCK6 AK2
EBLN2 CACNA1I C11orf71 COPZ2 ERBIN COL16A1 PTPN21
